# ACLY

Organism: Homo sapiens
Source: CM4AI KOLF21J CRISPRi Gene Perturbation Atlas, Harmonizome

Up-regulated genes (234):
SYTL4, DEFB108B, GREM1, HUS1B, OR2AJ1, C1QL2, A1CF, LRRC26, PRRT1B, SAG, TFAP2A, ENPP4, CNPY2, AKAP1, MLPH, HCK, ZNF780A, SPATA25, FBXO32, CEBPD, DRC10, RIC3, KCNK3, OR2B6, PRDM7,
MST1, SH3D19, OR14A16, ADRA2A, CKM, PCDHGC4, FBXL22, CCDC68, GBA1, ABCA9, TMEM236, KLK5, CIPC, CACNG6, CGA, CLCNKB, SKIC8, TRAM1L1, RIMKLA, EQTN, SLC4A1AP, UNC5CL, AREG, CLRN1, CYP4B1,
NIT1, STK16, COL6A6, CTSF, CHAC1, CSF1, OC90, AQP7, IL11RA, SCART1, OXGR1, PDCD5, S1PR1, FBXO40, CPED1, KCTD11, AKAP6, FAM9B, GJB1, RHOXF2, NME8, MROH5, NSG2, RETNLB, LIN7A,
PEG10, NT5DC4, AXDND1, FGR, RNF151, VCX3B, CA5A, CST11, BRSK2, TTBK2, TMEM82, CLEC20A, ACTR5, FGF9, GPALPP1, THADA, CITED1, CYP26B1, ERMN, DYDC1, SAP25, AGBL1, CDKN2A, ABCA4, DYNAP,
RGS8, DPY19L2, CYP27B1, SUPT3H, LAIR1, TAL1, SLC6A20, ZFP28, TDRD1, ST3GAL5, SHISA9, GPR68, VN1R1, SH3GLB2, CCN5, MLX, POTEJ, SP2, ULK1, CCR8, SPDEF, GTF2A1L, PHYHIP, CRTAM, NAA30,
CD226, PDIK1L, RXFP1, HMGCS1, KPNA7, MYBPC1, CCDC141, LIPJ, CARNS1, VWA7, GPR85, BRICD5, MYB, PPP1R3A, TADA2A, HMGCR, SLC28A1, CT55, ASIC3, CHI3L1, DNAJC22, IL5, RNF227, BARX1, ABCC9,
GAPDHS, INSIG1, TMPRSS2, VSIR, KATNAL1, SUGP2, CBFA2T2, ATP2B3, MEIOSIN, SCG2, ZNF436, DRC5, SLC39A12, KLHL6, PCBP2, BCAS1, MEPE, RSPH6A, SOCS5, CNTN4, ST6GALNAC2, PTGS1, KCNH8, KCNC2, SCFD2,
RPL13A, LRRC74A, DLK2, RGPD5, PNMT, STK32B, INTS13, NCR3LG1, STAB1, FCAR, BGN, PTPN22, KLK6, OR2A25, SLC30A10, NIPAL4, NUDT17, OR5A2, MILR1, NOX1, FDPS, PTPA, TAMM41, TRIM7, HCRTR1,
SERPINB3, SYK, RASSF6, PLEK2, HINT2, SPSB3, NGF, RRM2B, GLB1L2, IZUMO4, BTBD9, SELPLG, ATOH1, CLEC4C, DNMT3L, ABCA10, EPCIP, AGT, SLC35D3, CLPSL1, DRD4, RETREG2, C16orf86, FDFT1, H2BW2,
RIN1, NPY5R, ERAP2, ECSCR, SLC35F4, NPFF, RB1, ZMYND12, POTEF
